GADL1
Homo sapiens, Harmonizome dataset LINCS L1000 CMAP CRISPR Knockout Consensus Signatures

glutamate decarboxylase like 1 (NCBI Entrez Gene Database, 339896)

Link: https://ncbi.nlm.nih.gov/gene/339896
Set type: gene perturbation
Association: gene-gene associations by differential expression of gene A following perturbation of gene B
Measurement: gene expression by L1000 assay

Increased expression (250):
PCNA, SNAP25, TXNDC9, JAG1, HSPA1A, EPCAM, CDH1, CKS2, VSNL1, PUF60, NEFH, QPCT, LTF, CEP15, CD58, PAK1, CHIC2, MYB, CD9, TM4SF1, SERPINI1, MICAL2, DSP, HPRT1, SYT1,
UGP2, HDAC9, NPY, SH3YL1, MKKS, BTBD3, ANXA3, SPINT2, PDCD10, ICA1, MOSPD1, TCIM, MPO, TJP2, CCN2, S100A8, PCP4, CHGB, KHDRBS3, LIPT1, LDLRAD4, DNTT, PKP1, CHAC1, ESRP1,
FIS1, AHCY, CCNG2, PHLDA2, TACC2, KRT5, MMP1, NEDD9, AOC1, SPOCK1, KRCC1, TMEM131L, MTCL1, GJA1, MSMB, DCLK1, COBL, AAMDC, ADI1, MOB4, H1-0, OLFM4, DERA, DHDDS, PERP,
SYBU, DACH1, BMAL1, NEAT1, YPEL5, LGALS3, PON2, CEMIP, COX7A2L, RRS1, PSEN1, BUD31, TASP1, TEX10, CHCHD7, PYCARD, RPS4Y1, FAR2, GOLGA5, STMN2, PRSS3, ATP5MJ, SNAP91, LXN, TESC,
CDH18, SMCO4, MAP1LC3B, CAPN3, KRT14, LRRN3, ZIC1, REEP5, SARS1, S100A10, CPB1, CIAO3, ACAA2, PTPRN2, AGTR1, SNHG32, DEPP1, HACD1, CDH17, QDPR, POLR1D, CHGA, IRF6, CXCL2, CFB,
CNTN1, TPD52L2, LAMC2, EFNB2, NAB1, ASNS, SMYD2, MYO1B, HTATIP2, STC2, HMOX1, AKAP9, ORC4, PANK2, ELF5, RUBCNL, F5, ZNF195, KMT5B, DEFA4, NDP, ASB13, EGR3, SNX7, SLC35D2,
STK38L, SCG5, DMTF1, NRN1, UXS1, RPS27L, H2BC21, ARID5B, GPX2, HAL, GPM6B, GSAP, ELANE, ATG3, PRKCZ, CCL20, OCRL, EFNA1, ZMYM2, STEAP1, MRPL57, KIF1A, EIF3F, DCK, CTSV,
DSG2, PIGC, MAGED1, TADA2A, S100A14, TRIM22, STAMBP, POLR2J2, FXYD3, BIK, H2AC6, ZFP36L2, HPS4, ARMCX1, CCL15, ELAVL4, PCLO, ITGAV, MYO7A, CD200, HSPH1, SAMD4A, SUGCT, S100P, BPI,
LUM, ZNF302, GPI, CEACAM8, MGST3, BAG5, MYO5C, ZSCAN16, RCAN1, SULF1, CHPT1, TMEM243, RDH11, LBH, PPM1H, LYRM4, SOX9, RWDD2A, MMP7, SLC15A2, BBOX1, UFM1, RGS10, AZU1, GLRB,
UCHL1, OSBPL2, COPS5, CCK, GABRA1, OPN3, UBAP2, PIP5K1B, DDIT3, PLA2G4A, KDM4C, DNAJA1, GGH, DNAJC6, BCAS1, TSG101, MAP2K4, ESD, RIN2, PTP4A1, RAB40B, GADD45A, ACVR1, AGTPBP1, GCC2

Decreased expression (249):
RHOBTB3, KIF20A, MAGEA3, TGFBR3, DHRS2, LCP1, FABP4, SRC, FASN, FGFR3, MGLL, PITX1, NID1, MAGEA12, HEATR1, MN1, MBOAT7, CLEC2B, NELL1, EEF1A2, EPHB2, TMT1A, ALDH1A2, MX2, EMP3,
SLC39A8, COL6A2, IGFBP4, FZD2, SERPINB3, KANK2, LGALS13, ZEB1, ID1, GSTM3, LMO2, TGM2, LPP, LMNB1, WNT5A, CFD, PRAME, PDZD2, LAMA4, PEG3, TNC, PLK1, PMM2, SUPV3L1, ENPEP,
CDKN2C, ACKR3, NFIC, RUNX3, FSTL1, NR2F2, ANXA6, TGFB1, IFI44, LGALS1, ADCY3, DHRS3, CTSW, MSX1, PDGFD, RGS5, SLC2A10, CD74, CHD9, ALDH3A1, SLC35F2, ZNF106, NDN, RXRA, SASH1,
PRDX1, SKAP2, FERMT2, SPON1, ID4, GANAB, CARHSP1, XIC, ICMT, RPS6KA5, SERPINB4, RGL1, VWF, POGLUT2, COLEC12, FLNA, GPC3, ADGRG6, CRABP2, HOPX, FXYD6, PCSK5, DGLUCY, KAT6A, MACF1,
PMP22, PODXL, TFPI, LY6E, AHCYL1, COL15A1, REG3A, PLA2G2A, TNFAIP2, PDE10A, ORC1, PURA, IL7R, KRT13, TOMM34, DCHS1, GAS1, HIP1, THBS4, REEP1, NIBAN1, SOBP, EMX2, TMSB15A, PLAT,
FADS1, NQO2, EPAS1, SHCBP1, PFKFB3, S100A7, HOXC6, TBL1X, PSMD10, DES, PRKCA, RAB14, COPS7A, BCL6, ARNT2, SLC19A1, E2F2, TMBIM6, CASP10, C7, BCAT2, ADGRG2, PRKACB, AIM2, VCAN,
SPC25, MEIS2, NUCKS1, NES, SLC6A8, SPON2, CD99, FABP6, GSPT1, ALDH1A3, HMG20B, TNNC1, MPPED2, UBE2G2, S100A2, KPNB1, TK1, RPIA, PDZK1, BST2, MYOT, PPP1R3C, MOCOS, COL5A1, PA2G4,
SRM, PTPRG, HOMER1, FOXF1, TNFSF10, ZNF395, ITGB7, BCHE, HSPA9, NKX3-1, LPCAT1, TRIB2, ALDH3B2, TFPI2, PRKDC, NLGN4X, BEX3, PROM1, GTSE1, ACTN4, WLS, PTPN13, SERPING1, CNPY3, MS4A1,
EPHX1, HOXB7, TAGLN2, TMEM158, PXN, MSN, RTN4, TNNT1, HERC5, DHX40, HIC2, OLFML1, EMP2, PBX1, TPBG, FKBP4, ST3GAL1, PRMT1, TRIP10, HOXA5, DIAPH1, KDM3B, FOXL2, PFAS, PPP2R3A,
AQP3, SLIT2, PRKCB, TNIK, TIMP3, SNX10, BIRC5, ROR2, CDK14, KYNU, TIMELESS, TBC1D9, BCKDK, COL6A1, DAPK1, H3-3B, LITAF, PAK4, EPB41L1, SPINK2, PIP4K2A, CD63, FXYD2, EHD4
